Organism: Homo sapiens
Source: Harmonizome dataset LINCS L1000 CMAP Signatures of Differentially Expressed Genes for Small Molecules
Set type: small molecule perturbation
Association: gene-small molecule associations by differential expression of gene following small molecule perturbation
Measurement: gene expression by L1000 assay

Increased expression (287):
1060P11.3, A2M, ABHD4, ACKR3, ACSF2, ADA, ADAM28, ADGRG1, ADIPOQ, ADIRF, AGR2, AKR1C1, AKR1C2, ALDH5A1, ANGPTL2, ANXA4, APOD, APOL1, AQP1, AQP3, ARL6IP5, ASS1, ATP5MC2, ATP6AP1, ATP9A,
ATRX, AVPI1, BASP1, BBX, BCAM, BCL6, BNIP3L, BSG, BTG2, C1orf115, C1orf54, C1S, CA11, CA12, CALCOCO1, CBLB, CCN5, CCNG2, CCPG1, CD14, CD36, CD55, CD59, CD99, CDIPT,
CDK19, CEBPA, CFB, CFD, CGA, CLEC3B, CLIC5, CLU, COL1A1, COL1A2, COL21A1, COL2A1, CPA3, CRYAB, CST3, CTSF, CTSK, CYFIP2, DAB2, DAG1, DCN, DDR1, DEFB1, DHRS3, DHX40,
DLG5, DNAJB2, DNASE2, DSP, DST, EFEMP1, EFNA1, EGFL6, ENTPD1, EPAS1, EPHX1, ERBB2, ERBB3, F13A1, FABP4, FAM13B, FAXDC2, FBLN1, FBLN2, FCGBP, FCGRT, FOLR1, FOXO4, FTH1, FXR1,
GABARAP, GABARAPL1, GABARAPL2, GALC, GATA3, GBP2, GDF15, GDPD5, GLUL, GNPTAB, GOLGB1, GPATCH8, GPC3, GPNMB, GPRC5B, GPX3, GRN, GSE1, GSN, H1-2, H2AC6, H2BC12, HBB, HBP1, HEY1,
HLA-DQA1, HLA-E, HOXA5, HOXB2, HPGD, HSP90B1, HSPA2, HSPB8, IDS, IFI6, IFITM1, IGF1R, IGFBP3, IGFBP5, IL2RB, IQGAP1, ISYNA1, ITGA7, ITIH5, JAM3, KCNJ2, KDM3A, KDM5B, KIF2C, KLHL24,
KRT19, KRT8, LAMB2, LAMP2, LGALS3BP, LITAF, LOC100272216, LRRC1, LTBP1, LTBP3, LXN, MAF, MAGEA3, MAGED2, MATN2, MEIS2, MFAP5, MXRA5, NBR1, NCOA1, NDRG1, NFE2L1, NNT, NPIPB3, NR3C1,
NRCAM, NUCB2, NUPR1, OLFML2A, OPTN, ORAI3, OS9, P4HTM, PAMR1, PBX1, PBXIP1, PDCD4, PDGFD, PDLIM1, PERP, PHF21A, PIK3C2B, PIK3IP1, PIK3R3, PINK1, PLCB1, PLIN1, PLIN2, PLPP1, PLPP3,
PLXNB2, PNPLA2, PNRC1, PPL, PROS1, PRSS23, PSAP, PTGDS, PTGES, PTN, QPRT, RAB5B, RARRES1, RASGRP1, RBP4, RCN1, RETREG1, RGCC, RGS5, RNASE1, RPS27L, S100A4, S100P, SAT1, SCD,
SCPEP1, SCUBE2, SDCBP, SELENBP1, SELENOP, SEMA3B, SEMA3C, SERPINB3, SERPINB4, SERPINF1, SIDT2, SIK1, SKAP2, SLC11A2, SLC25A14, SLC26A3, SLC2A1, SLC2A10, SLC2A3, SLC7A7, SMA4, SMAD3, SOD2, SORBS1, SQSTM1,
ST6GALNAC2, STC1, STOM, SULF1, SULT1A1, SYNE2, SYNM, SYNPO, TENT5A, TFAP2A, TFAP2C, TFPI, TMEM45A, TMEM59, TNFSF10, TPBG, TPD52L1, TPP1, TRAM1, TSC22D3, TSKU, TUBA1A, TXNIP, UBE2H, UCP2,
VAV3, VNN1, VWA5A, WDTC1, WIPI1, WNK1, XIST, YPEL5, ZNF264, ZNF586, ZNF91, ZSCAN18

Decreased expression (192):
ABCE1, ACTN1, ADRB2, AK4, ANXA3, AREG, ARHGDIA, ARHGDIB, BDH1, BOP1, BYSL, C1QBP, CAD, CALD1, CALML4, CALR, CBFB, CCN1, CCN2, CCNA2, CCND1, CCNF, CDC20, CDC25A, CDC6,
CDK4, CENPU, COTL1, CSE1L, CTPS1, CXCL8, CYCS, CYP27B1, DBF4, DDX21, DKC1, DKK1, DONSON, DPH2, DTL, DUSP4, DUSP5, DUSP6, EGR1, EIF2S1, EIF4EBP1, ELK3, ELOVL6, EMG1, EMP1,
EREG, ETV1, EXOSC2, EZH2, F3, FABP5, FAM216A, FEN1, FGFBP1, FOSL1, GAL, GALNT3, GART, GBP1, GINS1, GINS2, GRPEL1, HMGA2, HNRNPAB, HOPX, HPRT1, ID2, IER3, IFRD2, INHBA,
IPO4, ITGA6, JPT1, KIF14, KIF20A, KRT6B, LAP3, LBR, LIPG, LMNB1, LMNB2, LRP8, LSM7, LTF, MAK16, MALL, MCL1, MCM10, MCM3, MCM4, MCM5, MCM6, MCM7, MELK, MPHOSPH6,
MRTO4, MYBL2, MYC, NAMPT, NAV3, NET1, NME1, NOC3L, NOLC1, NOP16, NOP56, NPM3, NRG1, NXT1, ODC1, PA2G4, PAICS, PAK1IP1, PARP2, PDSS1, PFAS, PFKP, PHLDA1, PHLDA2, PLK1,
PNP, POLE2, POLR1G, POLR3G, POP5, PPAT, PPRC1, PRKCA, PRKD3, PRPF4, PRPS1, PRSS3, PSMG1, PSPH, PUS1, PUS7, RANBP1, RFC2, RIOX2, RMI1, RPS6KA1, RRM2, RRP12, RRS1, RUVBL1,
RXYLT1, SACS, SEH1L, SERPINA1, SERPINB2, SERPINE1, SERPINE2, SIGMAR1, SLC20A1, SLC25A15, SLC25A32, SLC43A3, SNAI2, SNRNP25, SPATS2L, SRM, SRSF7, STEAP1, STUB1, SUV39H1, TACC3, TCL1A, TFDP1, THBS1, TIMM13,
TIPIN, TM4SF1, TMEM158, TMEM97, TNC, TRIP13, TUBB6, UAP1, UCHL5, UPP1, VCAN, VRK1, VSNL1, WDR43, WNT5A, WSB2, ZBTB18

Gene set: BRD-A19500257_geldanamycin_MCF10A_24_h_0.37_um
